# LJP006 A375 24H-PI-103-3.33

Organism: Homo sapiens
Source: Enrichr library LINCS L1000 Chem Pert
Set type: genes differentially expressed after treatment with a drug or compound
Resource: https://clue.io/

Up-regulated or higher (113):
AHNAK, AHNAK2, ANK2, ANKRD36B, ANXA4, ATM, ATRX, C6orf62, CAMLG, CAPN3, CCNB1IP1, CCNG1, CD44, CD55, CEBPB, CEMIP, CHI3L1, COL8A2, COQ8A, CSNK2A2, CTSK, DENND2D, DES, DIAPH2, EEF2,
EIF3M, EIF4B, ESD, ETV1, FYCO1, GNA15, GOLGA8A, GOLGA8B, GREM1, GSN, H2AC25, H2AC6, H2BC12, HEBP1, HIGD2A, HLA-DQA1, HLA-E, HMGA2, IGBP1, IGF1R, IGF2R, IMPDH2, IPO7, IRS2, LAMP2,
LETMD1, LGALS3BP, LINC00342, LTA4H, LXN, MAP2K5, MFAP5, MICAL2, MVP, MXI1, MXRA5, MZF1, NEAT1, NOP53, NPC1, NPIPA1, NUPR1, OGT, OPTN, ORAI3, PABPC4, PDE4DIP, PFKM, PIK3IP1, PLXNA1,
PNRC1, POLR1D, PRUNE2, PTPRO, QARS, RASA4, RGS10, RHOV, RPL22, RPL31, RPL36, RRAGD, SAMD4A, SAT1, SDCBP, SEMA3C, SERPINF1, SLC25A14, SLC6A15, SNHG32, SOD2, SPATA20, SQSTM1, STX1A, SVIL,
TCEAL4, THBS4, TMEM63A, TOMM20, TPP1, TSC22D1, TSPAN31, TXNIP, VPS13C, VWA8, WDR45, YBX3, ZNF277

Down-regulated or lower (135):
- ALDOC (aldolase, fructose-bisphosphate C)
- ANP32E (acidic nuclear phosphoprotein 32 family member E)
- ANPEP (alanyl aminopeptidase, membrane)
- ARHGDIB (Rho GDP dissociation inhibitor beta)
- ASF1B (anti-silencing function 1B histone chaperone)
- ASPM (assembly factor for spindle microtubules)
- ATAD2 (ATPase family AAA domain containing 2)
- AURKA (aurora kinase A)
- AURKB (aurora kinase B)
- AZGP1 (alpha-2-glycoprotein 1, zinc-binding)
- BIRC5 (baculoviral IAP repeat containing 5)
- BUB1 (BUB1 mitotic checkpoint serine/threonine kinase)
- BUB1B (BUB1 mitotic checkpoint serine/threonine kinase B)
- CASP2 (caspase 2)
- CCNA2 (cyclin A2)
- CCNE2 (cyclin E2)
- CCNF (cyclin F)
- CDC25A (cell division cycle 25A)
- CDC42 (cell division cycle 42)
- CDC45 (cell division cycle 45)
- CDC6 (cell division cycle 6)
- CDCA3 (cell division cycle associated 3)
- CDK1 (cyclin dependent kinase 1)
- CDKN3 (cyclin dependent kinase inhibitor 3)
- CENPA (centromere protein A)
- CENPE (centromere protein E)
- CEP55 (centrosomal protein 55)
- CKS1B (CDC28 protein kinase regulatory subunit 1B)
- CLU (clusterin)
- CSRP2 (cysteine and glycine rich protein 2)
- CSTA (cystatin A)
- CYB5A (cytochrome b5 type A)
- DLGAP5 (DLG associated protein 5)
- DSCC1 (DNA replication and sister chromatid cohesion 1)
- DTL (denticleless E3 ubiquitin protein ligase adapter)
- E2F2 (E2F transcription factor 2)
- EFHD1 (EF-hand domain family member D1)
- ENPP2 (ectonucleotide pyrophosphatase/phosphodiesterase 2)
- ESPL1 (extra spindle pole bodies like 1, separase)
- FEN1 (flap structure-specific endonuclease 1)
- FGFR3 (fibroblast growth factor receptor 3)
- FOXM1 (forkhead box M1)
- GABRP (gamma-aminobutyric acid type A receptor subunit pi)
- GCLM (glutamate-cysteine ligase modifier subunit)
- GINS1 (GINS complex subunit 1)
- GINS2 (GINS complex subunit 2)
- GMNN (geminin DNA replication inhibitor)
- GTSE1 (G2 and S-phase expressed 1)
- H2AX (H2A.X variant histone)
- HJURP (Holliday junction recognition protein)
- HMGB1 (high mobility group box 1)
- HMGB2 (high mobility group box 2)
- HSPA14 (heat shock protein family A (Hsp70) member 14)
- HSPA1A (heat shock protein family A (Hsp70) member 1A)
- IDI1 (isopentenyl-diphosphate delta isomerase 1)
- IGFBP2 (insulin like growth factor binding protein 2)
- ITGAE (integrin subunit alpha E)
- JMJD6 (jumonji domain containing 6, arginine demethylase and lysine hydroxylase)
- KIF11 (kinesin family member 11)
- KIF14 (kinesin family member 14)
- KIF15 (kinesin family member 15)
- KIF18B (kinesin family member 18B)
- KIF20A (kinesin family member 20A)
- KIF4A (kinesin family member 4A)
- KPNA2 (karyopherin subunit alpha 2)
- LMNB1 (lamin B1)
- LMNB2 (lamin B2)
- LPL (lipoprotein lipase)
- LTF (lactotransferrin)
- MAD2L1 (mitotic arrest deficient 2 like 1)
- MCM10 (minichromosome maintenance 10 replication initiation factor)
- MCM2 (minichromosome maintenance complex component 2)
- MCM4 (minichromosome maintenance complex component 4)
- MCM5 (minichromosome maintenance complex component 5)
- MCM6 (minichromosome maintenance complex component 6)
- MELK (maternal embryonic leucine zipper kinase)
- MKI67 (marker of proliferation Ki-67)
- MLLT11 (MLLT11 transcription factor 7 cofactor)
- MYBL2 (MYB proto-oncogene like 2)
- NCAPG2 (non-SMC condensin II complex subunit G2)
- NEK2 (NIMA related kinase 2)
- NES (nestin)
- NTS (neurotensin)
- NUSAP1 (nucleolar and spindle associated protein 1)
- NXT1 (nuclear transport factor 2 like export factor 1)
- OIP5 (Opa interacting protein 5)
- PBK (PDZ binding kinase)
- PCK1 (phosphoenolpyruvate carboxykinase 1)
- PCNA (proliferating cell nuclear antigen)
- PDZK1 (PDZ domain containing 1)
- PEA15 (proliferation and apoptosis adaptor protein 15)
- PFKFB3 (6-phosphofructo-2-kinase/fructose-2,6-biphosphatase 3)
- RAD51 (RAD51 recombinase)
- RFC3 (replication factor C subunit 3)
- RGS2 (regulator of G protein signaling 2)
- RPA2 (replication protein A2)
- RRM2 (ribonucleotide reductase regulatory subunit M2)
- SCGB1D2 (secretoglobin family 1D member 2)
- SCGB2A1 (secretoglobin family 2A member 1)
- SDF2L1 (stromal cell derived factor 2 like 1)
- SELENOT (selenoprotein T)
- SEPHS1 (selenophosphate synthetase 1)
- SIVA1 (SIVA1 apoptosis inducing factor)
- SLC52A2 (solute carrier family 52 member 2)
- SNRNP25 (small nuclear ribonucleoprotein U11/U12 subunit 25)
- SNRPB (small nuclear ribonucleoprotein polypeptides B and B1)
- SNRPG (small nuclear ribonucleoprotein polypeptide G)
- SPC25 (SPC25 component of NDC80 kinetochore complex)
- SRSF2 (serine and arginine rich splicing factor 2)
- SRSF3 (serine and arginine rich splicing factor 3)
- SRSF7 (serine and arginine rich splicing factor 7)
- STMN1 (stathmin 1)
- STRA13
- SUB1 (SUB1 regulator of transcription)
- SUV39H1 (SUV39H1 histone lysine methyltransferase)
- TACC1 (transforming acidic coiled-coil containing protein 1)
- TARP (TCR gamma alternate reading frame protein)
- TF (transferrin)
- TIMELESS (timeless circadian regulator)
- TK1 (thymidine kinase 1)
- TMPO (thymopoietin)
- TMSB15A (thymosin beta 15A)
- TOP2A (DNA topoisomerase II alpha)
- TPM4 (tropomyosin 4)
- TPX2 (TPX2 microtubule nucleation factor)
- TRIP13 (thyroid hormone receptor interactor 13)
- TSPAN13 (tetraspanin 13)
- TUBB4B (tubulin beta 4B class IVb)
- TUBG1 (tubulin gamma 1)
- TYMS (thymidylate synthetase)
- VRK1 (VRK serine/threonine kinase 1)
- VTCN1 (V-set domain containing T cell activation inhibitor 1)
- YKT6 (YKT6 vesicular SNARE protein)
- ZDHHC6 (zDHHC palmitoyltransferase 6)
- ZWINT (ZW10 interacting kinetochore protein)
